Set: CPC006 OV7 6H-dorsomorphin dihydrochloride-10.0
Species: Homo sapiens
Database: Enrichr library LINCS L1000 Chem Pert
Set type: genes differentially expressed after treatment with a drug or compound
Resource: https://clue.io/

Up-regulated or higher (92):
- ACADL (acyl-CoA dehydrogenase long chain)
- AGPAT1 (1-acylglycerol-3-phosphate O-acyltransferase 1)
- ANXA2P1 (annexin A2 pseudogene 1)
- ARFGAP1 (ARF GTPase activating protein 1)
- ARID1A (AT-rich interaction domain 1A)
- ARIH1 (ariadne RBR E3 ubiquitin protein ligase 1)
- ARL2BP (ARF like GTPase 2 binding protein)
- ATP11A (ATPase phospholipid transporting 11A)
- ATP2B1 (ATPase plasma membrane Ca2+ transporting 1)
- ATP2B3 (ATPase plasma membrane Ca2+ transporting 3)
- ATXN10 (ataxin 10)
- BCLAF1 (BCL2 associated transcription factor 1)
- BEX4 (brain expressed X-linked 4)
- CALU (calumenin)
- CARMIL1 (capping protein regulator and myosin 1 linker 1)
- CBFA2T2 (CBFA2/RUNX1 partner transcriptional co-repressor 2)
- CCR3 (C-C motif chemokine receptor 3)
- CD68 (CD68 molecule)
- CD7 (CD7 molecule)
- CDC14B (cell division cycle 14B)
- CDK13 (cyclin dependent kinase 13)
- CDK17 (cyclin dependent kinase 17)
- CLCNKB (chloride voltage-gated channel Kb)
- CNNM3 (cyclin and CBS domain divalent metal cation transport mediator 3)
- COPZ1 (coat protein complex I subunit zeta 1)
- CTNNA1 (catenin alpha 1)
- CTNND2 (catenin delta 2)
- CUL3 (cullin 3)
- CYP2E1 (cytochrome P450 family 2 subfamily E member 1)
- CYP51A1 (cytochrome P450 family 51 subfamily A member 1)
- DDX27 (DEAD-box helicase 27)
- DDX60 (DExD/H-box helicase 60)
- DLGAP1 (DLG associated protein 1)
- DTNA (dystrobrevin alpha)
- ENPP1 (ectonucleotide pyrophosphatase/phosphodiesterase 1)
- EPOR (erythropoietin receptor)
- FAM234B (family with sequence similarity 234 member B)
- FASTKD1 (FASTK mitochondrial RNA regulator 1)
- FKBP1A (FKBP prolyl isomerase 1A)
- FMR1 (fragile X messenger ribonucleoprotein 1)
- FPGS (folylpolyglutamate synthase)
- GABRA2 (gamma-aminobutyric acid type A receptor subunit alpha2)
- GOLGB1 (golgin B1)
- GRIA3 (glutamate ionotropic receptor AMPA type subunit 3)
- HAVCR1 (hepatitis A virus cellular receptor 1)
- HSPG2 (heparan sulfate proteoglycan 2)
- IGSF9B (immunoglobulin superfamily member 9B)
- IL1R1 (interleukin 1 receptor type 1)
- ITCH (itchy E3 ubiquitin protein ligase)
- ITGA2B (integrin subunit alpha 2b)
- ITGB4 (integrin subunit beta 4)
- ITPK1 (inositol-tetrakisphosphate 1-kinase)
- KCND3 (potassium voltage-gated channel subfamily D member 3)
- KLHL20 (kelch like family member 20)
- KLHL26 (kelch like family member 26)
- KRT34 (keratin 34)
- LHCGR (luteinizing hormone/choriogonadotropin receptor)
- LMF2 (lipase maturation factor 2)
- LOX (lysyl oxidase)
- MAP3K3 (mitogen-activated protein kinase kinase kinase 3)
- MBD2 (methyl-CpG binding domain protein 2)
- MBNL1 (muscleblind like splicing regulator 1)
- MIS18A (MIS18 kinetochore protein A)
- MTMR7 (myotubularin related protein 7)
- NOX4 (NADPH oxidase 4)
- NPAS2 (neuronal PAS domain protein 2)
- NPM1 (nucleophosmin 1)
- NPM3 (nucleophosmin/nucleoplasmin 3)
- NR4A3 (nuclear receptor subfamily 4 group A member 3)
- NRF1 (nuclear respiratory factor 1)
- NRSN2 (neurensin 2)
- OPLAH (5-oxoprolinase, ATP-hydrolysing)
- OSM (oncostatin M)
- OTOF (otoferlin)
- PGRMC1 (progesterone receptor membrane component 1)
- PNLIPRP2 (pancreatic lipase related protein 2 (gene/pseudogene))
- PODNL1 (podocan like 1)
- PPP1R7 (protein phosphatase 1 regulatory subunit 7)
- PREPL (prolyl endopeptidase like)
- PTPRC (protein tyrosine phosphatase receptor type C)
- PTPRF (protein tyrosine phosphatase receptor type F)
- RBMS1 (RNA binding motif single stranded interacting protein 1)
- RHOV (ras homolog family member V)
- SHTN1 (shootin 1)
- SLC14A2 (solute carrier family 14 member 2)
- SLC27A3 (solute carrier family 27 member 3)
- TXNRD1 (thioredoxin reductase 1)
- UBQLN2 (ubiquilin 2)
- UTP14A (UTP14A small subunit processome component)
- WWC2 (WW and C2 domain containing 2)
- XPO7 (exportin 7)
- ZNF443 (zinc finger protein 443)

Down-regulated or lower (102):
NREP, CXCR4, CALML4, BNC2, LTA, FPR3, TIMM9, BAX, HEG1, IGHM, DNAH6, MIIP, SGF29, LYRM1, BGN, DMAC2L, CFLAR, CHIC2, ABI2, PPID, CYP3A43, APOE, HS6ST1, CACNA1I, CRY2,
EML3, TWF2, ERGIC3, NUDT21, HERC6, STAT3, CALCRL, ERC2, JMJD6, CAV1, BCAM, BIN3-IT1, KAZALD1, HESX1, ARPC2, ZNF586, OXA1L, CDHR1, MTERF3, CCHCR1, ASGR2, CASP3, ACTL7A, DNTTIP2, CD63,
MNAT1, EXOSC2, RAB3GAP1, PSMD2, BSPRY, UTP25, LPGAT1, BLNK, FAR2, DAXX, HFE, CDC25B, CENPC, TBPL1, DIAPH1, RECK, BRCA2, ALDOB, CRCT1, APOC4, AAK1, CHPF2, SGCB, AURKA, ATP6V0E2,
NOSIP, AFM, ARHGDIA, FXYD7, JADE2, PTK2B, NUS1P3, FBRS, PPP2R5A, BLOC1S1, GRM1, DPP3, EBAG9, CBR3, MELK, STX1A, ANXA11, TGM4, STAT5B, SNHG20, ABL1, CDC23, ABCA5, AICDA, ARID5B,
HSPH1, CD84
